Organism: Homo sapiens
Source: Enrichr library RummaGEO DrugPerturbations 2025
Set type: genes differentially expressed after treatment with a drug or compound
Resource: https://rummageo.com/

Up-regulated or higher (1432):
AAK1, ABCC1, ABCC4, ABHD2, ABI2, ABL1, ABL2, ABLIM3, ABR, ABTB2, ABTB3, ACACA, ACAP2, ACBD6, ACTN1, ACVR1, ADAM10, ADAM12, ADAMTS12, ADAMTS16, ADAMTS2, ADAMTS3, ADAMTSL1, ADCY9, ADD3,
ADGRA3, ADGRL2, ADNP, AEBP2, AFAP1, AFDN, AFG2A, AGAP1, AGO2, AGPAT4, AGPS, AHNAK, AK4, AKAP10, AKAP12, AKAP13, AKAP9, AKT2, AKT3, ALCAM, ALMS1, AMBRA1, AMOTL1, AMOTL2, ANK2,
ANK3, ANKIB1, ANKRD1, ANKRD11, ANKRD12, ANKRD17, ANKRD26, ANKRD28, ANKRD33B, ANKRD44, ANKS1A, ANLN, ANO6, ANOS1, ANTXR1, ANTXR2, AP1G1, APBA2, APBB2, APP, AQR, AREG, ARFGEF1, ARFGEF2, ARFGEF3,
ARHGAP11A, ARHGAP12, ARHGAP18, ARHGAP19, ARHGAP21, ARHGAP22, ARHGAP24, ARHGAP26, ARHGAP29, ARHGAP32, ARHGAP35, ARHGAP39, ARHGAP42, ARHGAP9, ARHGEF10, ARHGEF11, ARHGEF2, ARHGEF26, ARHGEF28, ARHGEF7, ARID1A, ARID1B, ARID2, ARID4B, ARL4C,
ARMC8, ARMH3, ARSJ, ASAP1, ASAP2, ASCC3, ASH1L, ASPH, ASPM, ASXL1, ASXL2, ATAD2B, ATF6, ATF7, ATF7IP, ATG5, ATG7, ATP11A, ATP11C, ATP2B1, ATP2B4, ATRN, ATRX, ATXN1, ATXN2,
ATXN7L1, ATXN7L3B, AURKA, AXL, AZIN1, B3GALT5, BAHCC1, BAZ2B, BBS10, BBX, BCAR3, BCAT1, BCL2L1, BCL7A, BCR, BDNF, BDP1, BICC1, BICD1, BICRA, BIRC6, BLTP1, BMP2K, BMP6, BMPER,
BMPR1A, BMPR1B, BMPR2, BNC2, BORCS5, BPTF, BRAF, BRD4, BRF1, BRIP1, BRWD1, BRWD3, BTAF1, BTBD7, BTBD9, BTRC, BUB1, BUB1B, C1D, C1orf21, C1orf226, C2CD2, CABIN1, CABLES1, CACHD1,
CACNA2D1, CALM2, CAMK2D, CAMK4, CAMSAP1, CAMSAP2, CAPN15, CAPRIN2, CARD16, CARMIL1, CASK, CBFA2T2, CCBE1, CCDC12, CCDC6, CCDC85A, CCDC85C, CCDC88A, CCDC88C, CCDC91, CCDC9B, CCN2, CCNB1, CCND1, CCNY,
CCSER2, CD109, CD2AP, CD44, CDC27, CDC42BPA, CDC42BPB, CDC42EP3, CDC42SE2, CDH13, CDH18, CDH2, CDIN1, CDK13, CDK14, CDK17, CDK19, CDK5RAP2, CDK6, CDKAL1, CDYL, CEMIP, CENPA, CENPE, CENPF,
CENPI, CEP128, CEP135, CEP170, CEP192, CEP350, CEP85L, CERS6, CFAP251, CHCHD3, CHD1, CHD6, CHD7, CHD9, CHIC1, CHST11, CHSY3, CILK1, CKAP5, CLASP1, CLASP2, CLEC16A, CLIP1, CLIP2, CLIP4,
CLMN, CLMP, CLOCK, CLTC, CMIP, CNKSR3, CNOT1, CNOT2, CNOT6L, CNTNAP3, CNTNAP3B, CNTRL, COA1, COG5, COL13A1, COL18A1, COL1A1, COL27A1, COL4A1, COL4A2, COL4A5, COL5A1, COL5A2, COL6A3, COLEC12,
CORO1C, CORO2B, CPA4, CPEB2, CPED1, CPNE8, CREB3L2, CREBBP, CRIM1, CSNK1A1, CSNK1G1, CSPP1, CTBP2, CTCF, CTIF, CTNNA1, CUEDC1, CUL1, CUL2, CUTC, CUX1, DAAM1, DCAF1, DCAF16, DCAF7,
DCBLD1, DCBLD2, DDAH1, DDHD1, DDR2, DDX3X, DENND1B, DENND2B, DENND3, DENND5A, DENND5B, DENND6A, DEPDC5, DGKD, DGKH, DHDDS, DHX15, DHX34, DIAPH2, DIAPH3, DIP2B, DIP2C, DIS3L2, DISC1, DKK1,
DLC1, DLG1, DLGAP4, DLGAP5, DMXL2, DNAAF9, DNAJB6, DNER, DNM2, DNMBP, DNMT1, DNMT3A, DOCK1, DOCK10, DOCK2, DOCK3, DOCK4, DOCK5, DOCK7, DOCK9, DOP1B, DPF3, DPP8, DPYSL2, DROSHA,
DST, DTNA, DYM, DYNC2H1, E2F3, ECT2, EDA2R, EEA1, EEFSEC, EEIG2, EFCAB14, EFL1, EFNA5, EFR3A, EGFR, EHBP1, EHD4, EHMT1, EID1, EIF2AK4, EIF3C, EIF4E, EIF4G3, ELFN2, ELL2,
ELOVL6, EML4, EMP1, ENOX2, EP300, EP400, EPB41L2, EPC2, EPG5, EPHA2, EPHA4, EPHB2, EPS15, EPS15L1, ERBIN, ERC1, ERCC6, ERRFI1, ESPL1, ETS1, ETV1, ETV6, EVI5, EXOC2, EXT1,
EXTL3, EYA4, FADD, FAF1, FAM107B, FAM13A, FAM13B, FAM168A, FAM171A1, FAM193A, FAM20C, FAM3C, FAM53B, FANCC, FAR2, FAT1, FAT4, FBN1, FBN2, FBXL4, FBXO11, FBXW11, FCHO2, FCHSD2, FER,
FERMT2, FERRY3, FGD6, FGF13, FGF14, FGF5, FGFR1, FIGN, FLII, FLNB, FMN1, FMNL1, FMNL2, FMNL3, FN1, FNBP1L, FNDC3A, FNDC3B, FNIP1, FOSL2, FOXJ3, FOXK2, FOXN3, FOXO3, FOXP1,
FRAS1, FRMD4A, FRMD5, FRMD6, FRYL, FTO, FUT8, FYCO1, FYN, G2E3, G3BP1, GALNT10, GALNT15, GALNT18, GAS2L3, GATAD2A, GATAD2B, GCNT2, GDPD5, GFPT2, GIGYF2, GLI2, GLI3, GLIS3, GLMN,
GNA12, GNAQ, GNB1L, GNG12, GOLGA4, GOLIM4, GOLPH3, GON4L, GPATCH8, GPBP1, GPD2, GPHN, GPR176, GPR39, GPSM2, GRAMD4, GRB10, GRIK5, GRK5, GRPR, GSE1, GSK3B, GTF2F2, GTF2I, GTF2IRD1,
GULP1, HDAC4, HDAC7, HEATR5B, HECTD4, HEG1, HERC4, HHAT, HHIP, HIP1, HIPK2, HIRA, HIVEP1, HIVEP2, HIVEP3, HJURP, HLCS, HLTF, HMGA2, HMMR, HNRNPA1, HNRNPDL, HNRNPR, HOOK2, HOOK3,
HS2ST1, HSPA5, HSPG2, HTR7, HYCC1, IFFO2, IFRD1, IGF1R, IGF2BP1, IGF2BP2, IGF2BP3, IGF2R, IGSF10, IHO1, IL1RAP, IL1RAPL1, IL7R, INO80, INPP4B, INPP5A, INSYN2B, IPO7, IQCJ-SCHIP1, IQSEC1, IRF2,
IRS1, ITCH, ITFG1, ITGA2, ITGA3, ITGA4, ITGA6, ITGB1, ITGB5, ITGB8, ITPKB, ITSN1, ITSN2, IWS1, JAK1, JARID2, JAZF1, JMJD1C, JMJD4, KANSL1, KAT6A, KAT6B, KATNIP, KCNAB2, KCNH1,
KCNH8, KCNK2, KCNQ5, KCTD20, KDM4C, KDM5B, KDM6A, KHDRBS3, KIAA0319L, KIAA0586, KIAA1549, KIAA1549L, KIAA1671, KIF11, KIF13A, KIF14, KIF16B, KIF18A, KIF1B, KIF20A, KIF20B, KIF21A, KIF23, KIF4A, KIT,
KLF12, KLF13, KLHDC4, KLHL29, KLHL4, KLHL9, KMT2C, KMT5B, KNL1, KNSTRN, KNTC1, KRIT1, KSR1, L3HYPDH, LACTB, LAMA4, LAMB1, LAMB3, LAMC1, LARP1, LARP4B, LARS2, LATS1, LCLAT1, LCOR,
LDLR, LDLRAD3, LEPROT, LGR5, LHFPL2, LHFPL6, LIF, LMBR1, LMLN, LMNB1, LMO7, LNX1, LOXL2, LPAR1, LPCAT1, LPIN2, LPP, LRCH1, LRFN5, LRIG1, LRP6, LRRC17, LRRCC1, LRRFIP1, LRRFIP2,
LTBP3, LTN1, MAD1L1, MAGI3, MAML2, MAML3, MAMLD1, MAN1A1, MAN2A1, MAP2K4, MAP2K5, MAP3K14, MAP3K20, MAP3K4, MAP3K5, MAP3K7CL, MAP4, MAP4K3, MAP4K4, MAPK6, MAPK8, MAPKAP1, MARCHF4, MARCHF8, MARCKS,
MARK2, MARK3, MAST2, MAST4, MAT2A, MBD5, MBNL1, MCC, MCTP1, MEAK7, MECOM, MED11, MED12, MED13, MED13L, MED15, MED27, MEIS2, MELK, METTL15, METTL8, MFHAS1, MGA, MGAT5, MGLL,
MICAL2, MICAL3, MIGA1, MINDY2, MINK1, MIPOL1, MKI67, MLLT10, MLLT3, MMAB, MMP16, MN1, MON2, MOSMO, MPG, MPP4, MPRIP, MPZ, MPZL1, MRTFA, MRTFB, MSI2, MTA1, MTAP, MTCL1,
MTCL2, MTDH, MTHFD1L, MTMR12, MTMR3, MTOR, MYBBP1A, MYBL1, MYCBP2, MYEOV, MYH10, MYH9, MYLK, MYO10, MYO1B, MYO1E, MYO9A, MYO9B, MYOF, N4BP2, NAA15, NAA25, NALF1, NAT10, NAV1,
NAV2, NAV3, NBAS, NBEAL1, NBPF14, NCAM2, NCAPD2, NCEH1, NCK1, NCK2, NCKAP1, NCOA1, NCOA2, NCOA3, NCOA7, NCOR1, NCOR2, NDC80, NDE1, NDST1, NECTIN2, NECTIN3, NEDD4L, NEGR1, NEK6,
NF1, NFAT5, NFATC2, NFATC3, NFE2L3, NFIA, NFIB, NFYA, NFYC, NHS, NHSL1, NHSL2, NIBAN2, NIPBL, NLK, NOL10, NOS1AP, NOTCH2, NOX4, NPAS2, NPHP4, NR2F2, NR3C1, NR3C2, NRF1,
NRG1, NRP1, NRP2, NRXN3, NSD1, NSD2, NSD3, NSMCE2, NTM, NTN4, NTNG2, NUMB, NUP153, NUP155, NUP214, NUP35, NUP93, NUP98, NXN, ODAD2, OGT, OPHN1, OSBPL10, OSBPL3, OSBPL6,
OSBPL8, PACS1, PACSIN2, PAFAH1B1, PAFAH2, PAG1, PALM2AKAP2, PALS2, PAN3, PAPPA, PARD3, PARN, PARP4, PARP8, PAWR, PBRM1, PCDHGB5, PCGF3, PCNT, PCNX1, PDE1C, PDE3B, PDE4B, PDE4D, PDE4DIP,
PDE7B, PDE8A, PDGFC, PDGFRA, PDLIM5, PDS5A, PDS5B, PDZD2, PEAK1, PEX14, PGCKA1, PHACTR1, PHACTR2, PHACTR4, PHF2, PHF20, PHF21A, PHF3, PHIP, PHLDB2, PHLPP1, PIBF1, PICALM, PIEZO1, PIGM,
PIGU, PIK3CB, PIK3R1, PIP4K2B, PITPNC1, PITPNM2, PJA2, PKN2, PKNOX1, PKP4, PLAT, PLAU, PLCB1, PLCL2, PLEC, PLEKHA2, PLEKHA5, PLOD2, PLPP3, PLPP6, PLXNA1, PLXNA2, PLXNA4, PMEPA1, PODXL,
POLR1A, POLR3B, POU2F1, POU2F2, PPARGC1B, PPFIA1, PPFIBP1, PPIL2, PPIP5K2, PPM1H, PPM1L, PPP1R12A, PPP1R9A, PPP2R3A, PPP2R3B, PPP2R5E, PPP3CA, PPP4R2, PPP6R3, PREX1, PRG2, PRIM2, PRKAA1, PRKACB, PRKAG2,
PRKAR2A, PRKCA, PRKCE, PRKD1, PRKDC, PRMT6, PROC, PRORP, PRR11, PRR16, PRRC2B, PRRC2C, PRRX1, PSD3, PSME4, PSPC1, PSRC1, PTBP3, PTGES2, PTGFRN, PTK2, PTPN1, PTPN12, PTPN13, PTPN14,
PTPN4, PTPN9, PTPRA, PTPRE, PTPRF, PTPRG, PTPRJ, PTPRK, PTTG1IP, PUDP, PUM1, PUM2, PUM3, PXDN, QKI, QTGAL, R3HDM2, RAB11FIP3, RAB3GAP2, RAB6A, RAB8B, RABEP1, RABGAP1, RACGAP1, RAD50,
RAD54L2, RAI14, RALGAPA1, RALGAPB, RANBP17, RANGAP1, RAP1GAP2, RAPGEF1, RAPGEF2, RAPGEF5, RAPGEF6, RAPH1, RARB, RASA2, RASA3, RASAL2, RASSF3, RASSF8, RB1, RBFOX2, RBL1, RBM12B, RBM15, RBM19, RBM25,
RBM6, RBMS1, RBMS3, RBMX, RCOR1, RDX, RERE, REV3L, RFWD3, RFX3, RFX7, RFX8, RGMB, RGS12, RGS4, RHOBTB3, RIC1, RICTOR, RIN2, RIN3, RNASE12, RNASE3, RNF111, RNF13, RNF216,
RNGTT, ROBO1, ROCK1, ROCK2, RORA, RPS6KA2, RPS6KA3, RPS6KC1, RPTOR, RRBP1, RREB1, RSBN1L, RSF1, RSRC1, RTF1, RTN4, RTN4IP1, RTTN, RUMY1, RUMY2, RUNX1, RUNX2, RUSC2, RXRA, RYK,
SAMD4A, SAMTOR, SASH1, SATB2, SBF2, SBNO2, SCAF8, SCART1, SCLT1, SCMH1, SCN8A, SEC14L1, SEC24A, SEC24D, SEH1L, SEL1L, SELENOI, SEMA3A, SEMA3C, SEMA7A, SENP6, SENP7, SEPTIN11, SEPTIN9, SERPINA2,
SERPINE1, SERPINE2, SETD2, SETD5, SFMBT1, SFMBT2, SFPQ, SFSWAP, SGMS1, SH2B3, SH3BP4, SH3D19, SH3KBP1, SH3PXD2A, SH3RF1, SH3RF2, SH3RF3, SH3TC2, SHB, SHC4, SHPRH, SHROOM2, SHROOM4, SIK3, SINHCAF,
SIPA1L1, SIPA1L3, SLC10A7, SLC12A6, SLC16A2, SLC16A7, SLC19A1, SLC20A1, SLC20A2, SLC23A1, SLC25A12, SLC25A13, SLC27A3, SLC2A1, SLC2A13, SLC35F5, SLC38A1, SLC39A10, SLC44A5, SLC4A4, SLC4A7, SLC7A1, SLC8A1, SLIT2, SLMAP,
SLTM, SLX4IP, SMAD3, SMARCA2, SMARCA4, SMARCAD1, SMARCC1, SMCHD1, SMG6, SMIM44, SMURF1, SMURF2, SNAP25, SNCAIP, SND1, SNTB1, SNX13, SNX29, SNX9, SORBS2, SORCS3, SOS1, SOS2, SOX9, SPAG9,
SPATA13, SPATS2, SPECC1, SPECC1L, SPG11, SPIDR, SPIRE1, SPNS1, SPOCK1, SPPL3, SPRED1, SPRED2, SPSB1, SPTBN1, SPTBN2, SRBD1, SRCAP, SRGAP1, SRGAP2, SRGAP2B, SRGAP2C, SRPK2, SRSF3, SSBP3, SSH2,
ST3GAL1, ST3GAL3, ST3GAL5, ST6GAL1, STAG2, STAMBPL1, STARD13, STAU2, STK10, STK24, STK39, STK4, STK40, STRN3, STT3B, STX18, SUN2, SUZ12, SVIL, SYNCRIP, SYNGAP1, SYNJ2, SYNRG, SYT14, SZT2,
TACC2, TACC3, TADA2A, TAF3, TAF4, TANC1, TANC2, TANGO6, TAOK1, TAOK3, TASOR, TASOR2, TBC1D1, TBC1D16, TBC1D32, TBC1D4, TBC1D5, TBC1D8, TBC1D9, TBL1X, TBL1XR1, TCF12, TCF20, TCF7L2, TDP1,
TEAD1, TECPR2, TENM2, TENM3, TET3, TGFB2, TGFBR2, TGFBR3, THADA, THBS1, THOC2, THSD4, TIAM1, TIMP3, TJP1, TLE1, TLE4, TLK1, TLK2, TLN2, TMCC1, TMCC3, TMEM131, TMEM131L, TMEM135,
TMEM200A, TMEM245, TMTC2, TNFRSF21, TNIK, TNIP1, TNNC1, TNRC18, TNRC6B, TNRC6C, TNS3, TOM1L2, TOP1, TOP2A, TOP2B, TOX2, TP63, TPK1, TPST1, TPX2, TRABD2A, TRAF3, TRAK1, TRAK2, TRAM2,
TRAPPC10, TRAPPC12, TRAPPC8, TRERF1, TRHDE, TRIB2, TRIM24, TRIM33, TRIM44, TRIM69, TRIO, TRIP12, TRMT61B, TRPM7, TRRAP, TSPAN14, TSPAN5, TSPAN9, TTBK2, TTC27, TTC28, TTC7A, TTC7B, TTK, TTLL10,
TTLL11, TULP4, TUT4, TYW1, U2SURP, UACA, UAP1, UBAC2, UBAP2, UBASH3B, UBE2E2, UBE2G1, UBE2H, UBE2K, UBE2R2, UBE3A, UBE3C, UBE4B, UBR1, UBR2, UBR3, UBR5, UCK2, UGCG, UGGT1,
UQCC1, USP12, USP13, USP24, USP25, USP3, USP32, USP34, USP54, USP6NL, USP9X, UST, UTP20, UTRN, UVRAG, VAPB, VAV2, VCAM1, VCAN, VCL, VEGFC, VEPH1, VOPP1, VPS13A, VPS13B,
VPS13C, VPS13D, VPS53, VPS54, VTI1A, VWA8, WAC, WBP1L, WDFY2, WDFY3, WDR35, WDR43, WDR59, WDR7, WDR70, WIPF1, WNK1, WNT5B, WRN, WWC1, WWC2, WWP1, WWP2, WWTR1, XPO1,
XPO4, XPO6, XPR1, XRN1, XXYLT1, YAP1, YEATS2, YES1, ZBED5, ZBTB38, ZBTB4, ZC3H10, ZC3H11A, ZC3H3, ZC3H4, ZCCHC14, ZCCHC7, ZDHHC14, ZEB1, ZEB2, ZFAND3, ZFAT, ZFHX3, ZFHX4, ZFP62,
ZFP91, ZFX, ZFYVE16, ZFYVE9, ZHX2, ZHX3, ZMIZ1, ZMYM2, ZMYM4, ZMYND8, ZNF148, ZNF280D, ZNF292, ZNF33A, ZNF33B, ZNF407, ZNF438, ZNF462, ZNF516, ZNF587B, ZNF609, ZNF618, ZNF638, ZNF644, ZNF704,
ZNF804A, ZNF827, ZNRF3, ZRANB3, ZSWIM6, ZZEF1, ZZZ3

Down-regulated or lower (1247):
HNRNPH2, ZNF395, TSR2, SUPT7L, DIPK2A, TMBIM1, AFMID, ISG15, C21orf91, NAA20, SLC2A8, C1orf162, NOLC1, LDB2, PANX2, CASKIN2, LIN7C, ABCB6, CENPX, YTHDF1, SCAF1, EXO1, TXNDC5, SHC1, ATP2B4,
MIS18A, ZSCAN29, SF3A3, ARMC5, GZF1, MLLT11, EIF4A3, ALAS1, COXFA4, IMPDH2, AKAP8L, PSMB3, GNPDA2, CDK5RAP1, ZNF672, DMPK, CCND3, GPRIN1, ARL14EP, UNKL, AP2S1, TMEM109, EIF4G2, KRT18, PIP4K2C,
RPL37A, DYNLL1, BIRC2, TFAP2A, RDH10, CRY2, SOX4, RPL7A, SERBP1, RTL5, CCNT1, MED10, C12orf57, USP1, FKBP10, ICMT, UTP25, WRNIP1, PSMA4, VDAC2, MTX3, PSMC3IP, LLGL1, NSUN4, FBRS,
DCAF4L1, YRDC, MYD88, UGDH, BCCIP, MCM4, TRMT10C, U2AF1, FXR2, LRRC47, ZGLP1, SPTY2D1, YKT6, HAUS2, RPL15, SIRT7, LMNA, CSRNP2, GPATCH2L, STARD7, DNAJB4, FOXJ2, CDK2, DHX30, TMEM70,
GNL2, RPS13, SYNM, RPL6, RFLNB, RHOB, NAT8, SLC25A28, DOHH, CCNL1, FLCN, CASP3, TUBB2A, LRPAP1, NCOA4, MTA2, AKR1B1, UBIAD1, NMD3, SUPT6H, FEN1, CENPV, ZNF23, TRAF7, CYB5B,
PLRG1, PHKG2, PMAIP1, SLC6A8, M6PR, UMPS, C1orf35, PGRMC1, TOB2, AKAP8, MAPK7, TSC22D4, EIF3J, CABLES2, KDELR2, PPIF, MSL1, RFC5, TNFSF9, ACTN4, PRDX5, CTSK, SNRNP70, VHL, PRMT2IP,
DNAJC9, TP53I3, IDI1, PSMB4, MAPRE1, CNNM3, SRFBP1, MAN2A2, SREK1, NUFIP2, METTL17, CBX4, EIF4A1, UQCRH, RNF40, PPP2R1A, NDUFA6, TREX1, DDRGK1, PA2G4, ALDH16A1, EIF3D, ERO1A, IRGQ, CACYBP,
PSMD3, ARPC5L, CDK5R1, NCDN, TYRO3, SKP1, ESAM, AP3M2, RSRC2, PTMS, PITHD1, SRD5A1, TUBGCP4, BCAS2, PSMC2, NQO1, NFRKB, TICAM1, DNAJC8, TNIP2, PCDH9, PDRG1, PIGH, C2CD2L, PRMT1,
OSR2, PSMC5, CNOT8, RPL8, RPL23, UBAP1L, KLHL11, IER5L, KLHL15, PHF13, AMACR, COLEC11, PRPF39, RUSC1, EAF1, RELA, PTPMT1, LOC102724023, RETSAT, DLST, TAF1C, TUBA1C, ULBP2, PRKAB2, USP38,
ACADVL, RBBP4, HMGB1, RNF34, E2F1, AOC2, VCPIP1, ZNF483, FOS, NUDT11, TJAP1, PGAM4, TCF19, B3GAT3, SMG8, PAXBP1, ZNF646, TDP2, ECHS1, SLC38A3, PSMC1, VPS35, NFATC4, RPL5, UBFD1,
UBQLN4, FDPS, POLR2C, COX11, RER1, GMNN, IKZF5, ZNF488, HTATIP2, BCLAF1, SCD, RASSF1, EIF1AD, PPP1R15B, HSPA2, TOR1AIP2, VPS18, UBE2G2, ATP6V0B, PIDD1, SLC25A6, COLEC12, PDXP, ATF3, NOM1,
NFKBIE, TXLNA, LMNB2, TMEM74, COX4I1, CDR2L, RPS27A, YOD1, TRIB1, OSER1, PKMYT1, COX19, ZNF317, RPL17-C18orf32, ERAL1, CRNKL1, SLC41A1, NDUFS3, SERINC1, VAT1, VAMP1, KANK2, TUBB4B, CCT7, CBX6,
EPOP, TRIM68, ZKSCAN2, TIFA, FECH, MYLIP, COASY, PHF10, RPL9, SPINDOC, POLDIP2, BLOC1S2, ZBTB43, MAD2L1BP, NDOR1, RCBTB2, CCNI, PYDC1, TXN2, ADAM15, TRIM11, ZNF398, DESI2, PLPPR2, HSPA14,
TBX2, AARD, HBEGF, HSP90AB1, TBCC, SET, HAS3, MRPL32, NENF, CLTB, MAGEA3, GPN2, WHAMM, MBD4, MSH6, RASL11A, EIF3I, IER2, CTR9, ARPC5, RPS29, TRAFD1, CSRP2, LZTS3, GRINA,
AP2M1, UBR7, APEX2, KLHL42, PJA1, ZBTB24, XRCC3, POLR2F, ANXA5, PGK1, GRPEL1, PLK3, UNG, ID2, ZNF282, DYRK3, PRPF38A, CCT3, ZBTB11, MTNAP1, MASP2, MVD, PRPF4, CDCA5, OTUD3,
WDR90, AK3, SLFN11, GSTP1, MOB1A, COX8A, RBM8A, EEF1G, VPS72, SLC16A1, GTPBP3, MYL12A, VBP1, ARF6, MXD1, SPHK1, CDKN2C, TSEN54, INPPL1, DPP7, TERF2, PRAME, NABP1, TSC22D3, POLR2A,
RNF8, CYP2U1, LOC102724428, MTPN, RRM2, C8orf76, ARID5A, LMBRD2, SUGT1, TSPOAP1, MTHFD2, HLA-A, PSMD4, EGR1, SLFN5, IFIT5, RPSA, SDHA, SAP18, CBX2, ANKRD10, RWDD1, BCL11B, CALM1, LRRC58,
TIGAR, PRMT5, CCNE1, RND3, CCNL2, RSRP1, HNRNPAB, RNF146, SAMHD1, CCT6A, UBL4A, DHFR, DAXX, ETV3, RPS10, CENPQ, UROD, GCLM, GRPEL2, EIF5AL1, TFAM, SLC38A1, GUK1, FUS, TRAF4,
NELFCD, TRMT6, TM2D2, TSSC4, HLA-E, UPF3B, RNF168, LZTS2, TCIRG1, UQCRC1, EGFL7, TMEM98, JOSD1, OAZ1, EXOC8, SELENOK, CXXC1, DGCR8, GUCD1, TMX4, CCT4, MTG2, PPP1R15A, ANKRD9, LDHB,
TOB1, PRDX4, TSSK3, OSBPL11, MYL6, TSPO, SDCBP, SPATA33, POLR1E, BAG2, BRIX1, HSD3B7, RGS2, RABL6, DHRS4, GABRE, OVGP1, POLR1D, RPL27, RELT, LDLR, ZNF24, CSDE1, SHMT2, SART1,
KRT7, ADAMTSL4, SSR4, TESK1, AGER, POLR3C, SOD1, KCNJ14, UQCC4, MAFK, E2F8, ETNK1, FARSA, RPS7, UFM1, PER1, ABCB10, MAP7D1, DDX56, PRPF19, ATG101, RPS4X, MCM7, EI24, DNAJA1,
TRABD, ADAR, TCP1, PLPP5, SLC25A25, PHF1, WDR74, SF3A1, UQCRB, HSPA1A, ARL4D, RTL10, CHTF8, NSMF, FOXO4, UTP23, NPPC, MRM3, AAGAB, TP53, TLNRD1, MRPL49, SQSTM1, RBAK-RBAKDN, SHOX2,
NUCB1, RPS19, ZBTB1, PEBP1, FOXA1, HES6, CDC6, IDH2, CCDC92, LAP3, PSMC3, MRPS11, AGBL3, PSMB1, IER5, LETM1, CDK2AP1, RPS11, CLBA1, CBLL1, RPLP1, CDCA4, DYNLL2, IDS, TIMM17A,
SMARCD3, ZBTB6, ADRM1, TENT5A, SPATA2, SMTN, TPM3, BRD2, MICALL2, BORCS7, CDPF1, DHX9, ZFTA, WDR5, GNL1, RAD9A, GIT1, TRIM13, NOP2, HNRNPH1, CENPN, AMPD2, OSGIN1, C1QBP, MTRF1L,
CHCHD7, PLEKHF2, NOP56, TMEM222, EEF1B2, ANGEL2, RNASEH2A, IPO5, PRXL2B, ADISSP, SNRNP40, TOPORS, GPR137, UBB, NARS1, TXNL4B, THAP2, SEPHS1, PCNA, FSTL3, GINS4, RBM15, SNIP1, GALNT2, HINT1,
RBM18, ARL5B, RBM4, MOGAT1, RRM1, FOXC1, ADH5, B3GNT4, TAF5L, TOR3A, ZDHHC24, GHITM, TP53I13, CCNE2, NCAPH2, EBNA1BP2, MTCH1, PCGF2, RBBP6, POU6F1, CCT8, CLCN2, PLXNA3, SNRPD2, IDH3A,
TXNIP, KLF10, PAICS, DTX3L, NANS, DOK3, CEBPZ, NCBP2, PRPF38B, HSPA1B, CYCS, CDC37, SNN, UBE2A, GPAA1, EMC7, RPS26, KDM3A, PRPF6, RNF19B, PHGDH, TOR1AIP1, RNF138, DDX5, MED31,
DPF1, DCXR, IFI27, GCNA, ZFYVE27, UBXN4, ZNF425, SFTPA2, SLC25A21, TSC22D1, PQBP1, MRPL35, ASF1B, CERS2, NGFR, TPRN, DEK, DONSON, TADA2B, NR4A2, SLC8B1, LY6G5B, FKBP4, DNAAF1, OAZ2,
PPT1, PRPF40A, RTN3, ZBTB34, NOC2L, RIPOR1, HSPA13, TMEM81, POLR1F, FAM229A, RNASEH1, RPS15A, PSPN, NOL11, S100A13, TLCD3A, GPR155, SEC62, LRRC8E, GPN1, DNAJC5, RECQL, GPR3, RNF103, ZDHHC8,
MIURF, HSPA9, PPM1F, FEM1B, BCL2L11, TMEM129, FBXO9, SMCR8, LRRC45, ATP5F1B, MFAP1, TK1, LGMN, DPH2, SPATA20, RAB32, HMCES, SDHAF4, NOP14, CENPT, FAM111A, ODR4, EEF1AKMT3, FAM76B, NOAZFP,
MEPCE, SNRPB, NME2, DPY19L1, ADCK2, LRATD2, SETD6, PES1, LOC112694756, EREG, TNFAIP2, HEXIM1, UQCRC2, KLF5, ORC6, MKNK2, EFHD2, SRSF11, CPT2, SGCB, LRRC4, TRIM26, POLGARF, RPL30, ZFYVE19,
CD320, ATF5, IL11, SLC10A3, HOXD3, DDN, ZCCHC3, TRIM58, KDM2A, SDC4, TSR1, UBC, RMI1, DLX2, NFKBIZ, TONSL, UFD1, S100A14, PELI1, TSPYL2, PRDX1, ANXA2, GADD45B, ZBTB39, SS18L2,
UNC119B, TMED2, FAM50A, ABCD1, ALKBH5, SLC25A15, CDC25A, ATXN2L, ZPR1, EGFL8, ARRDC2, AAR2, CHAF1B, CAMLG, CLIC1, HCFC1R1, MEN1, CCHCR1, FBXO5, PARP1, HEY1, RBM22, DNAJC2, CALML4, C9orf78,
GSTM3, EEF1A1, EDC4, BRMS1L, KCTD9, KLF4, TRAPPC2L, HACD3, ZNF622, PSMA1, SELENOS, RAN, ANAPC5, TRIM16, NHERF2, ATP6V1B2, CDKN2AIP, SLC25A22, MBD1, TYW3, WBP11, RBBP7, SNAI1, TMEM88, CEACAM19,
FLVCR1, PAQR6, SESN3, AKAP17A, SLU7, XAB2, ADM, NXF1, JPT2, ENY2, ZC3H15, CDH24, SLC35E4, PISD, DCLRE1B, TMED8, RHBDL1, TNFAIP8L2-SCNM1, PRSS53, OCRL, SF3B4, FAM53C, ZNF740, DRC2, AVPI1,
TSPYL1, LTAP1, KIAA1191, ATP6V1F, ECI2, EIF2AK1, ENO1, TBC1D10B, PPP2R5D, SPRING1, ZNF121, SLC3A2, CIAO2A, RHOC, USP11, DYRK1B, HSF2, GOLT1B, AAMP, USB1, GNRH1, DSN1, CBR3, FBLIM1, EIF5,
CCDC137, SRGN, AIMP2, ALG2, HELZ2, POLE3, ZNF687, E2F2, ZFPM1, AKIRIN1, CCDC174, FBXW9, LTB4R, PPP1R3F, THAP10, TUBB3, CMAS, AKAP5, DGAT1, LUC7L, PLEKHO2, IPO9, EIF1, NRBP1, GNPDA1,
IBA57, UBE2Q1, TPI1, MXD4, KLHL21, TAGLN2, SLC25A5, KDM6B, ABCF3, GRK2, FIGNL1, NUBP2, PIK3R3, RHBDD3, ATP5MC3, PTGR1, IP6K2, NUDT17, GADD45A, NOB1, MIB2, EIF2S1, PLEKHO1, WDR81, ETS2,
TRMU, SIX4, CIPC, BAG1, GSDMD, ESM1, RRAGC, RHBDD2, SIVA1, SSB, NKX3-1, ASDURF, SLC2A3, AK1, ZNF142, ATP5F1A, NDUFAB1, FZD1, POU4F1, WDR53, CSRNP1, GLO1, HMGN1, SMIM13, CD9,
MOCS2, AIMP1, TACR1, CTSL, PCNP, DHCR7, ATP5PD, ZWINT, ZNF213, ELOF1, HSPD1, DNTTIP2, FGFR1OP2, TERF2IP, ILF2, OAT, ZMYND19, CCDC32, SPAG7, NFKBIB, OSGIN2, DPP3, S1PR1, IRAK1, ZNF574,
CYP27B1, SERTAD1, CAMK1, RNF25, ZC3H12A, TLCD2, MARCHF9, TP53INP2, PSMD7, ASH2L, RAB5IF, NADK, SNU13, PIM2, KCTD13, ZNF629, NAA50, TEX30, BRD1, PPP1R8, TIAL1, SRRT, SLC30A1, LYPLA2, TNFRSF10D,
CLN5, TRIM28, PGBD1, FASTKD5, FAM219B, GUSB, ANKRD13A, TFRC, CCP110, SRXN1, S100A6, PRXL2A, ZNF436, RPS5, PGF, FBL, BIRC5, UCHL1, MARCKSL1, MEX3B, STRIP2, SEC14L2, CDK9, BRPF3, PLEKHJ1,
GRID1, BYSL, B2M, ARRDC3, CRTAC1, UTP14A, GABARAPL1, AHSA1, SLC25A3, GINS3, CNOT9, SLC39A7, SOCS4, HMOX1, GCC1, HTATSF1, UNC45A, USF1, CFAP20, KANSL2, RNASE7, MAFG, PEA15, CYB5R1, CDKN2B,
PSMA6, BCL6, APOL2, HSPH1, SIRT1, TAOK2, OPN3, RIC8A, PROCR, THOC6, MRPS23, KEAP1, DUSP12, CCNJ, NT5DC2, ATG2A, CREB3L4, ZNF35, GUCA1B, THAP12, MAFF, FEM1C, AP5M1, STBD1, E4F1,
AEBP1, PPY, KRT81, ALDH1B1, LRRC8A, MON1B, OBSL1, TRMT5, SELENOW, SHISA2, GLUL, SERPINH1, API5, SRSF6, RPS3A, AIDA, CHAMP1, LMF2, STK25, TYMS, RAB1B, TRIM3, ULK3, MRPL44, PLPBP,
CPSF6, GDI1, METTL3, GLOD4, ELP5, PHB2, PLCB3, RBM48, ABHD4, TMEM106C, SRPRB, AIRIM, EEF1D, SOWAHC, HHEX, TMBIM6, SCGB1D1, TGFB3, LRR1, TMEM41A, AMY2B, RAB34, UTP3, PLD2, PSMA7,
PLS3, GATA2, YWHAH, SLC39A1, FN3KRP, FBXO45, KLF11, TM4SF1, FLNC, ZNF547, DUT, AHCYL1, PCDH10, PPT2, FZD7, TMEM132A, VDAC3, GAA, HSP90AA1, IRF1, ZKSCAN1, EPHX1, SOD2, KLC3, BUD23,
HAUS3, ATG12, ARHGAP45, FOSB, DDX20, TENT5C, CCT5, BTG1, ATMIN, VARS2, TIE1, RPL14, HMGB3, SV2A, STIP1, FAM111B, EIF4H, FASTKD3, GTF3C5, BTG3, TELO2, POFUT1, GATAD1, SZRD1, FAM171B,
PPAN-P2RY11, VPS37B, UCK1, NAALAD2, FAM217B, RNF6, CLN8, MGAT4B, ENTPD1, ZNF263, RIOK2, PSMC4, GLMN, DIS3, SERPINB2, DGAT2, RP9, SRF, YBX1, ARRDC4, OTUB1, PLIN2, PUS3, AOC3, TMEM183A,
CD2BP2, SPEF1, SETMAR, P2RY1, YWHAG, CYB561A3, PSMB5, SLC25A4, PITPNM1, PDLIM3, BRICD5, NUP50, GTF3C4, DBR1, SND1, CDK16, TUBA1B, PSMB6, WDR6, FAU, RPLP0, B3GNT5

Gene set: GSE206226 0 V 3 CISPLATIN HUMAN
Study: GSE206226
